Set: CPC008 MCF7 24H-kuc104488 kuc104488n-10.0
Species: Homo sapiens
Database: Enrichr library LINCS L1000 Chem Pert
Set type: genes differentially expressed after treatment with a drug or compound
Resource: https://clue.io/

Up-regulated or higher (105):
HAVCR1, TBC1D1, CEP104, SYT11, PDE4DIP, PPP1CA, SIGLEC8, PNP, KIF22, SRCAP, CCND2, PAH, ZBTB24, MARS1, LDHA, MVB12B, OTOF, ACAA2, C1orf56, NOX4, NR0B1, PRPF18, TANC2, L1CAM, NYX,
LOX, KNG1, SPICE1, CAPRIN1, KRT19P2, TALDO1, KCNQ2, DPYSL4, MAPRE3, TCP11L1, PTPRC, LMO4, PBX1, TCP10L, SYNRG, PLCE1, IL12A, NPAS2, ARHGAP19, LIG3, ITIH4, LGALS8, TAF6, NPR1, ITGA2B,
CPD, MRPL15, AASS, TAPBPL, KCNJ12, LILRB3, PAX4, PTMA, NR0B2, ARHGEF10, ATRAID, KIF15, CAST, EPHX2, AAGAB, RABEPK, ZXDB, NEUROD6, COPZ1, TDRD3, NTRK2, ADAMTS8, NPRL3, LGR4, KDM4A,
PMEPA1, WFDC8, PPIA, PCMT1, PRR16, KRT4, HTR5A, ZNF407, RAB14, IMPG1, DTNA, CEP76, PPFIBP2, WASHC3, MPP3, KCTD14, CLCNKB, ADRA1A, SEC63, DHX38, ATOSB, LAMP2, OGFOD1, NR4A1, IER3,
IFT20, IL16, NRXN3, ITIH3, PPP2R5B

Down-regulated or lower (148):
AASDHPPT ACACB ACAT2 ACTC1 ACTG1 ADAM3A ADAM5 ADGRG3 AGBL2 ALDH18A1 ALDH3B1 ALDOC ALOXE3 AMT AMZ2 ANPEP ANXA11 APBB2 APOC4 APOD ARL4C ARMH3 ARRB2 ASB1 ASGR2
ASH1L ASIC3 ASMT ATP6V0C ATP9A B3GALT1 B3GAT1 B4GALT3 BABAM2 BACE2 BAHD1 BCLAF1 BECN1 BFAR BLOC1S1 BRCA2 C6orf62 CACNB1 CALCRL CALM1 CAPNS1 CAPRIN1 CAPRIN2 CASP10 CASP2
CCDC15 CCDC25 CCDC33 CCL18 CCL5 CD24 CD3G CD6 CD7 CDKN1A CEBPE CENPM CEP135 CEP83 CHD3 CHRNG CIB2 CISD1 CLIC4 CLNS1A CMPK1 CPNE3 CRB1 CREBBP CREBZF
CTNNA1 CTNND1 DCP1A DCPS DDX19A DHX9 DR1 DRD1 DUS2 DUSP3 EBP EEF1D ELAVL4 EPX ERAP1 ESRRA ESS2 FAM184A FASTKD2 FBLN5 FBRS FLT1 FOXA2 FST FUBP1
GAR1 GATA4 GBE1 GFI1B GHITM GHRHR GREM2 GRN H4C4 HADH HADHB HESX1 HLA-DRA KHDC4 KPLCE LSR MNAT1 MTCL1 MYL9 NOP14-AS1 OPLAH PGGHG PIN1 PIP4K2B PLXND1
PSME2 PTPRK RAB27A RALA RBM15B RETREG2 RSRP1 SATB1 SKIC2 TMCO1 TMEM230 TMEM267 TPD52L2 TRAPPC11 UBE2L6 UBE3C UFM1 WASHC4 WDR83OS WIPI1 ZNF274 ZNF586 ZNF862
